# CPC019 MCF7 6H-BRD-K78930611-10.0

Organism: Homo sapiens
Source: Enrichr library LINCS L1000 Chem Pert
Set type: genes differentially expressed after treatment with a drug or compound
Resource: https://clue.io/

Up-regulated or higher (69):
ALOX5AP, ARID3B, ASAH1, ATF4, ATN1, ATP9A, BBS9, BCAT1, BICD1, CCND2, CD44, CDC45, CEP104, CTNNA1, CXCR4, CYP2E1, DAP, DBR1, DDB2, DDX19A, DENND3, DLX5, DNTTIP2, EPHA3, EPS8,
ERG, EZH1, FAM234B, GPR31, H2BC4, HOMER2, HSPH1, IPO7, ITGB4, ITIH3, KAT7, KHDRBS3, KIAA0485, MAU2, MBNL1, MELK, NARS1, NPBWR2, NPRL3, NR2E3, ODR4, P2RY2, P4HA2, PNP, PRPF18,
PRUNE1, PRY, PSORS1C2, PTPRC, PVR, RAD50, RBCK1, SLC27A3, SOS2, TAF1A, TALDO1, TANC2, TCP10L, TGM1, TGM2, TSKU, WASHC3, XK, ZNF10

Down-regulated or lower (36):
- ACSBG1 (acyl-CoA synthetase bubblegum family member 1)
- ADRB3 (adrenoceptor beta 3)
- AHNAK (AHNAK nucleoprotein)
- APOOL (apolipoprotein O like)
- ATOX1 (antioxidant 1 copper chaperone)
- ATP2B3 (ATPase plasma membrane Ca2+ transporting 3)
- B3GALT2 (beta-1,3-galactosyltransferase 2)
- C14orf93 (chromosome 14 open reading frame 93)
- CAMSAP1 (calmodulin regulated spectrin associated protein 1)
- CCDC25 (coiled-coil domain containing 25)
- CCDC33 (coiled-coil domain containing 33)
- CD47 (CD47 molecule)
- CD6 (CD6 molecule)
- CHD3 (chromodomain helicase DNA binding protein 3)
- CPNE6 (copine 6)
- CRYZ (crystallin zeta)
- CST8 (cystatin 8)
- CXCR6 (C-X-C motif chemokine receptor 6)
- CYP2C9 (cytochrome P450 family 2 subfamily C member 9)
- DSP (desmoplakin)
- ELK4 (ETS transcription factor ELK4)
- EML4 (EMAP like 4)
- ESR1 (estrogen receptor 1)
- ETHE1 (ETHE1 persulfide dioxygenase)
- EXTL1 (exostosin like glycosyltransferase 1)
- FAM184A (family with sequence similarity 184 member A)
- GLUL (glutamate-ammonia ligase)
- HAUS5 (HAUS augmin like complex subunit 5)
- HOXA10 (homeobox A10)
- HOXA11 (homeobox A11)
- KANSL1L (KAT8 regulatory NSL complex subunit 1 like)
- MAMLD1 (mastermind like domain containing 1)
- NR4A3 (nuclear receptor subfamily 4 group A member 3)
- UBE2J1 (ubiquitin conjugating enzyme E2 J1)
- VPS28 (VPS28 subunit of ESCRT-I)
- ZNF451 (zinc finger protein 451)
